Organism: Homo sapiens
Source: Enrichr library LINCS L1000 Chem Pert
Set type: genes differentially expressed after treatment with a drug or compound
Resource: https://clue.io/

Up-regulated or higher (72):
- CDC40 (cell division cycle 40)
- CLDN7 (claudin 7)
- CDC27 (cell division cycle 27)
- SIRT3 (sirtuin 3)
- PSMA2 (proteasome 20S subunit alpha 2)
- PWP1 (PWP1 homolog, endonuclein)
- FOXC2 (forkhead box C2)
- EPS8 (EGFR pathway substrate 8, signaling adaptor)
- CDHR1 (cadherin related family member 1)
- SYNGR3 (synaptogyrin 3)
- REG1CP (regenerating family member 1 gamma, pseudogene)
- ATP6V1E1 (ATPase H+ transporting V1 subunit E1)
- HEMK1 (HemK methyltransferase 1, mitochondrial release factors N(5)-glutamine)
- CHMP1B (charged multivesicular body protein 1B)
- PTK2B (protein tyrosine kinase 2 beta)
- PPCDC (phosphopantothenoylcysteine decarboxylase)
- AMDHD2 (amidohydrolase domain containing 2)
- HSPH1 (heat shock protein family H (Hsp110) member 1)
- ELAC2 (elaC ribonuclease Z 2)
- C6orf62 (chromosome 6 open reading frame 62)
- SLC27A3 (solute carrier family 27 member 3)
- DLEC1 (DLEC1 cilia and flagella associated protein)
- COPZ2 (coat protein complex I subunit zeta 2)
- IFNGR1 (interferon gamma receptor 1)
- BRD3OS (BRD3 opposite strand)
- AMZ2 (archaelysin family metallopeptidase 2)
- UTP14A (UTP14A small subunit processome component)
- SH3BP5 (SH3 domain binding protein 5)
- CCR9 (C-C motif chemokine receptor 9)
- DGCR11 (DiGeorge syndrome critical region gene 11)
- CASKIN2 (CASK interacting protein 2)
- BCLAF1 (BCL2 associated transcription factor 1)
- DICER1 (dicer 1, ribonuclease III)
- EDA (ectodysplasin A)
- AKR1B1 (aldo-keto reductase family 1 member B)
- LAP3 (leucine aminopeptidase 3)
- GPR107 (G protein-coupled receptor 107)
- ERLIN1 (ER lipid raft associated 1)
- SLC25A46 (solute carrier family 25 member 46)
- HDC (histidine decarboxylase)
- LOXL1 (lysyl oxidase like 1)
- XPNPEP2 (X-prolyl aminopeptidase 2)
- GLP2R (glucagon like peptide 2 receptor)
- RGS10 (regulator of G protein signaling 10)
- MBNL3 (muscleblind like splicing regulator 3)
- EN1 (engrailed homeobox 1)
- CNTN1 (contactin 1)
- CD44 (CD44 molecule (IN blood group))
- TM2D3 (TM2 domain containing 3)
- CCL25 (C-C motif chemokine ligand 25)
- ANXA2P1 (annexin A2 pseudogene 1)
- HSP90B1 (heat shock protein 90 beta family member 1)
- ADH5 (alcohol dehydrogenase 5 (class III), chi polypeptide)
- CNPY2 (canopy FGF signaling regulator 2)
- ARHGAP35 (Rho GTPase activating protein 35)
- GPR22 (G protein-coupled receptor 22)
- JPT2 (Jupiter microtubule associated homolog 2)
- ANXA2P2 (annexin A2 pseudogene 2)
- ARHGAP33 (Rho GTPase activating protein 33)
- IGHM (immunoglobulin heavy constant mu)
- ZNF586 (zinc finger protein 586)
- APEH (acylaminoacyl-peptide hydrolase)
- CACNA1I (calcium voltage-gated channel subunit alpha1 I)
- H2AC11 (H2A clustered histone 11)
- HNF4G (hepatocyte nuclear factor 4 gamma)
- PKP3 (plakophilin 3)
- ERGIC3 (ERGIC and golgi 3)
- AASS (aminoadipate-semialdehyde synthase)
- DNAAF2 (dynein axonemal assembly factor 2)
- ARL6IP1 (ARL6 interacting reticulophagy regulator 1)
- KLHL21 (kelch like family member 21)
- HOMER2 (homer scaffold protein 2)

Down-regulated or lower (47):
- GPLD1 (glycosylphosphatidylinositol specific phospholipase D1)
- ZNF512B (zinc finger protein 512B)
- WASF3 (WASP family member 3)
- PDE4DIP (phosphodiesterase 4D interacting protein)
- EGFR (epidermal growth factor receptor)
- HOXB8 (homeobox B8)
- TP53BP1 (tumor protein p53 binding protein 1)
- HGF (hepatocyte growth factor)
- CDC14A (cell division cycle 14A)
- GRK3 (G protein-coupled receptor kinase 3)
- AMPH (amphiphysin)
- SYNRG (synergin gamma)
- WASHC3 (WASH complex subunit 3)
- HBS1L (HBS1 like translational GTPase)
- ARID5B (AT-rich interaction domain 5B)
- LDAH (lipid droplet associated hydrolase)
- SATB1 (SATB homeobox 1)
- ACTB (actin beta)
- CNIH1 (cornichon family member 1)
- DNAJA2 (DnaJ heat shock protein family (Hsp40) member A2)
- CALU (calumenin)
- CYP2A7 (cytochrome P450 family 2 subfamily A member 7)
- DAXX (death domain associated protein)
- BZW1 (basic leucine zipper and W2 domains 1)
- APOA1 (apolipoprotein A1)
- WIPF2 (WAS/WASL interacting protein family member 2)
- AIMP1 (aminoacyl tRNA synthetase complex interacting multifunctional protein 1)
- C2 (complement C2)
- TMCO1 (transmembrane and coiled-coil domains 1)
- TACC2 (transforming acidic coiled-coil containing protein 2)
- ISL1 (ISL LIM homeobox 1)
- TANC2 (tetratricopeptide repeat, ankyrin repeat and coiled-coil containing 2)
- ALDOC (aldolase, fructose-bisphosphate C)
- ACSL1 (acyl-CoA synthetase long chain family member 1)
- HROB (homologous recombination factor with OB-fold)
- CD164 (CD164 molecule)
- HNRNPH2 (heterogeneous nuclear ribonucleoprotein H2)
- CTTN (cortactin)
- HOOK1 (hook microtubule tethering protein 1)
- OAZ2 (ornithine decarboxylase antizyme 2)
- NQO2 (N-ribosyldihydronicotinamide:quinone dehydrogenase 2)
- DDR1 (discoidin domain receptor tyrosine kinase 1)
- ADK (adenosine kinase)
- ETF1 (eukaryotic translation termination factor 1)
- CLINT1 (clathrin interactor 1)
- ADAMTS7 (ADAM metallopeptidase with thrombospondin type 1 motif 7)
- ASB1 (ankyrin repeat and SOCS box containing 1)

Set: CPC013 MCF7 6H-BRD-K80346834-10.0
